haloperidol-4427
Homo sapiens, Harmonizome dataset CMAP Signatures of Differentially Expressed Genes for Small Molecules

Set type: small molecule perturbation
Association: gene-small molecule associations by differential expression of gene following small molecule perturbation
Measurement: gene expression by microarray

Increased expression (98):
- ABHD18 (abhydrolase domain containing 18)
- ADGRV1 (adhesion G protein-coupled receptor V1)
- ARTN (artemin)
- ASIC4 (acid sensing ion channel subunit family member 4)
- ATP6V0A2 (ATPase H+ transporting V0 subunit a2)
- BRINP2 (BMP/retinoic acid inducible neural specific 2)
- CAMK4 (calcium/calmodulin dependent protein kinase IV)
- CCNK (cyclin K)
- CCR8 (C-C motif chemokine receptor 8)
- CD2 (CD2 molecule)
- CDC14B (cell division cycle 14B)
- CEP290 (centrosomal protein 290)
- CNOT9 (CCR4-NOT transcription complex subunit 9)
- CTBP2 (C-terminal binding protein 2)
- CYP2A6 (cytochrome P450 family 2 subfamily A member 6)
- DCTN1 (dynactin subunit 1)
- DGKE (diacylglycerol kinase epsilon)
- DNAJB9 (DnaJ heat shock protein family (Hsp40) member B9)
- DSC2 (desmocollin 2)
- EDRF1 (erythroid differentiation regulatory factor 1)
- ELL (elongation factor for RNA polymerase II)
- EML2 (EMAP like 2)
- ENG (endoglin)
- ENOX2 (ecto-NOX disulfide-thiol exchanger 2)
- EVI5 (ecotropic viral integration site 5)
- F5 (coagulation factor V)
- FAS (Fas cell surface death receptor)
- GADD45GIP1 (GADD45G interacting protein 1)
- GPLD1 (glycosylphosphatidylinositol specific phospholipase D1)
- GUSBP3 (GUSB pseudogene 3)
- HIRA (histone cell cycle regulator)
- HMOX1 (heme oxygenase 1)
- IL21R (interleukin 21 receptor)
- IL6ST (interleukin 6 cytokine family signal transducer)
- INSIG1 (insulin induced gene 1)
- ITGA7 (integrin subunit alpha 7)
- KCNAB2 (potassium voltage-gated channel subfamily A regulatory beta subunit 2)
- KCNH2 (potassium voltage-gated channel subfamily H member 2)
- KCNJ15 (potassium inwardly rectifying channel subfamily J member 15)
- KHK (ketohexokinase)
- KLHL4 (kelch like family member 4)
- KRT86 (keratin 86)
- LRRFIP1 (LRR binding FLII interacting protein 1)
- MFAP3L (microfibril associated protein 3 like)
- MINDY1 (MINDY lysine 48 deubiquitinase 1)
- MUC1 (mucin 1, cell surface associated)
- MYCNOS (MYCN opposite strand)
- NCDN (neurochondrin)
- NDNF (neuron derived neurotrophic factor)
- NEAT1 (nuclear paraspeckle assembly transcript 1)
- NPIPB3 (nuclear pore complex interacting protein family member B3)
- NPTX1 (neuronal pentraxin 1)
- NTRK3 (neurotrophic receptor tyrosine kinase 3)
- NUDT7 (nudix hydrolase 7)
- OR2J2 (olfactory receptor family 2 subfamily J member 2)
- PDE4DIP (phosphodiesterase 4D interacting protein)
- PHF8 (PHD finger protein 8)
- PIK3R1 (phosphoinositide-3-kinase regulatory subunit 1)
- PLCH1 (phospholipase C eta 1)
- PLEKHH3 (pleckstrin homology, MyTH4 and FERM domain containing H3)
- PLK3 (polo like kinase 3)
- PNMA8A (PNMA family member 8A)
- PRKCB (protein kinase C beta)
- PURA (purine rich element binding protein A)
- PXDC1 (PX domain containing 1)
- RHAG (Rh associated glycoprotein)
- RND1 (Rho family GTPase 1)
- RNF17 (ring finger protein 17)
- RNF208 (ring finger protein 208)
- RPL7 (ribosomal protein L7)
- RPS6KB1 (ribosomal protein S6 kinase B1)
- RUNX1 (RUNX family transcription factor 1)
- SCN4A (sodium voltage-gated channel alpha subunit 4)
- SELENOP (selenoprotein P)
- SEMA7A (semaphorin 7A (JohnMiltonHagen blood group))
- SFI1 (SFI1 centrin binding protein)
- SFRP4 (secreted frizzled related protein 4)
- SH3PXD2A (SH3 and PX domains 2A)
- SIX3 (SIX homeobox 3)
- SLAMF7 (SLAM family member 7)
- SLC4A7 (solute carrier family 4 member 7)
- SLC5A2 (solute carrier family 5 member 2)
- SNAPC4 (small nuclear RNA activating complex polypeptide 4)
- SP110 (SP110 nuclear body protein)
- SPHK2 (sphingosine kinase 2)
- SPTBN5 (spectrin beta, non-erythrocytic 5)
- TLR2 (toll like receptor 2)
- TMEFF1 (transmembrane protein with EGF like and two follistatin like domains 1)
- TMEM40 (transmembrane protein 40)
- TPM3 (tropomyosin 3)
- TRPV2 (transient receptor potential cation channel subfamily V member 2)
- TTLL3 (tubulin tyrosine ligase like 3)
- UCP1 (uncoupling protein 1)
- VDAC3 (voltage dependent anion channel 3)
- WBP4 (WW domain binding protein 4)
- WDR1 (WD repeat domain 1)
- ZBTB3 (zinc finger and BTB domain containing 3)
- ZMIZ2 (zinc finger MIZ-type containing 2)

Decreased expression (97):
- ABCA11P (ATP binding cassette subfamily A member 11, pseudogene)
- ACAD10 (acyl-CoA dehydrogenase family member 10)
- ACSL5 (acyl-CoA synthetase long chain family member 5)
- AGO4 (argonaute RISC component 4)
- AIRE (autoimmune regulator)
- ANKRD2 (ankyrin repeat domain 2)
- ARHGEF26 (Rho guanine nucleotide exchange factor 26)
- C11orf16 (chromosome 11 open reading frame 16)
- CCNJ (cyclin J)
- CD82 (CD82 molecule)
- CEBPA (CCAAT enhancer binding protein alpha)
- CHRNA6 (cholinergic receptor nicotinic alpha 6 subunit)
- CIDEB (cell death inducing DFFA like effector b)
- CLCN2 (chloride voltage-gated channel 2)
- CNGA1 (cyclic nucleotide gated channel subunit alpha 1)
- CNGB3 (cyclic nucleotide gated channel subunit beta 3)
- CNTN1 (contactin 1)
- CPSF7 (cleavage and polyadenylation specific factor 7)
- CREB5 (cAMP responsive element binding protein 5)
- DAGLA (diacylglycerol lipase alpha)
- DDN (dendrin)
- ERN2 (endoplasmic reticulum to nucleus signaling 2)
- EXD3 (exonuclease 3'-5' domain containing 3)
- FAM110B (family with sequence similarity 110 member B)
- FAM184A (family with sequence similarity 184 member A)
- FCGR2A (Fc gamma receptor IIa)
- FKBP5 (FKBP prolyl isomerase 5)
- FRS2 (fibroblast growth factor receptor substrate 2)
- GCNT1 (glucosaminyl (N-acetyl) transferase 1)
- GJA9 (gap junction protein alpha 9)
- H2AC18 (H2A clustered histone 18)
- H2BC15 (H2B clustered histone 15)
- H2BC17 (H2B clustered histone 17)
- H3C1 (H3 clustered histone 1)
- H4C4 (H4 clustered histone 4)
- HHLA1 (HHLA1 neighbor of OC90)
- HLA-DMB (major histocompatibility complex, class II, DM beta)
- HOXA7 (homeobox A7)
- HOXC5 (homeobox C5)
- HYI (hydroxypyruvate isomerase (putative))
- IFIT2 (interferon induced protein with tetratricopeptide repeats 2)
- IFIT3 (interferon induced protein with tetratricopeptide repeats 3)
- IFNA14 (interferon alpha 14)
- KCTD17 (potassium channel tetramerization domain containing 17)
- KLK7 (kallikrein related peptidase 7)
- KMT5A (lysine methyltransferase 5A)
- LIME1 (Lck interacting transmembrane adaptor 1)
- LOC100127972
- LRRC17 (leucine rich repeat containing 17)
- LRRC37A4P (leucine rich repeat containing 37 member A4, pseudogene)
- LRRC61 (leucine rich repeat containing 61)
- LY96 (lymphocyte antigen 96)
- LYRM9 (LYR motif containing 9)
- MBL1P (mannose binding lectin 1, pseudogene)
- MDFI (MyoD family inhibitor)
- MDM4 (MDM4 regulator of p53)
- METTL16 (methyltransferase 16, RNA N6-adenosine)
- MGAT5 (alpha-1,6-mannosylglycoprotein 6-beta-N-acetylglucosaminyltransferase)
- MGP (matrix Gla protein)
- MRPS18C (mitochondrial ribosomal protein S18C)
- MYO1F (myosin IF)
- NCS1 (neuronal calcium sensor 1)
- NOCT (nocturnin)
- OR1D2 (olfactory receptor family 1 subfamily D member 2)
- OR2B6 (olfactory receptor family 2 subfamily B member 6)
- OR7E47P (olfactory receptor family 7 subfamily E member 47 pseudogene)
- PADI1 (peptidyl arginine deiminase 1)
- PDE12 (phosphodiesterase 12)
- PENK (proenkephalin)
- PIN1P1 (peptidylprolyl cis/trans isomerase, NIMA-interacting 1 pseudogene 1)
- PLAAT4 (phospholipase A and acyltransferase 4)
- POMT2 (protein O-mannosyltransferase 2)
- PTPRS (protein tyrosine phosphatase receptor type S)
- RAB3IL1 (RAB3A interacting protein like 1)
- RNF19A (ring finger protein 19A, RBR E3 ubiquitin protein ligase)
- RUNDC3B (RUN domain containing 3B)
- SCGB2A2 (secretoglobin family 2A member 2)
- SCIN (scinderin)
- SCN10A (sodium voltage-gated channel alpha subunit 10)
- SEMA4A (semaphorin 4A)
- SEMA4D (semaphorin 4D)
- SERPINB2 (serpin family B member 2)
- SLC22A14 (solute carrier family 22 member 14)
- SLC24A2 (solute carrier family 24 member 2)
- SLC66A1 (solute carrier family 66 member 1)
- SLC68A1 (solute carrier family 68 member 1)
- SMO (smoothened, frizzled class receptor)
- SPINK5 (serine peptidase inhibitor Kazal type 5)
- ST3GAL5 (ST3 beta-galactoside alpha-2,3-sialyltransferase 5)
- SUZ12P1 (SUZ12 pseudogene 1)
- TIMP4 (TIMP metallopeptidase inhibitor 4)
- TUBA3D (tubulin alpha 3d)
- USB1 (U6 snRNA biogenesis phosphodiesterase 1)
- YIF1B (Yip1 interacting factor homolog B, membrane trafficking protein)
- ZNF428 (zinc finger protein 428)
- ZNF510 (zinc finger protein 510)
- ZNF76 (zinc finger protein 76)
